# Markers Present In Podgora OPCs PMID26727548

Organism: Mus musculus
Source: Enrichr library HDSigDB Mouse 2021
Set type: gene signatures collected for Huntington's disease research
Resource: https://www.hdinhd.org/

Genes (10):
Bcan, Cacng4, Cspg4, Ednrb, Gpr17, Gria3, Pcdh15, Plppr1, Scrg1, Vcan

Study: PMID:26727548
